Organism: Homo sapiens
Source: Harmonizome dataset Carcinogenome Chemical Perturbation Carcinogenicity Signatures
Set type: small molecule perturbation
Association: gene-small molecule perturbation associations by differential expression of gene following small molecule perturbation
Measurement: gene expression by L1000 assay

Increased expression (27):
- MAMLD1 (mastermind like domain containing 1)
- UBQLN2 (ubiquilin 2)
- ADRB2 (adrenoceptor beta 2)
- BZW2 (basic leucine zipper and W2 domains 2)
- E2F2 (E2F transcription factor 2)
- HDGFL3 (HDGF like 3)
- IKBKE (inhibitor of nuclear factor kappa B kinase subunit epsilon)
- CCL2 (C-C motif chemokine ligand 2)
- SUV39H1 (SUV39H1 histone lysine methyltransferase)
- BACE2 (beta-secretase 2)
- MAP7 (microtubule associated protein 7)
- VGLL4 (vestigial like family member 4)
- TIAM1 (TIAM Rac1 associated GEF 1)
- NFIL3 (nuclear factor, interleukin 3 regulated)
- CXCR4 (C-X-C motif chemokine receptor 4)
- EZH2 (enhancer of zeste 2 polycomb repressive complex 2 subunit)
- SMARCD2 (SWI/SNF related BAF chromatin remodeling complex subunit D2)
- GATA2 (GATA binding protein 2)
- NFATC3 (nuclear factor of activated T cells 3)
- BAG4 (BAG cochaperone 4)
- CPLX2 (complexin 2)
- PEX11A (peroxisomal biogenesis factor 11 alpha)
- CDPF1 (cysteine rich DPF motif domain containing 1)
- HLA-DRA (major histocompatibility complex, class II, DR alpha)
- CACNG3 (calcium voltage-gated channel auxiliary subunit gamma 3)
- STX1A (syntaxin 1A)
- MPPED1 (metallophosphoesterase domain containing 1)

Decreased expression (26):
CDC20 HSD17B11 TRIB3 HACD3 CCDC86 ITFG1 RFC2 MAP4K4 OXA1L SLC35F2 VAT1 ANKRD10 TARBP1 ZDHHC6 PPP2R3C TLR4 CASP7 ATP6V1D NRIP1 ACBD3 PKIG CHIC2 ARID5B GDF15 HSPA8
CCNB1

Gene set: CRCGN009_HEPG2_24H:D12
methyl carbamate 1.26 um perturbation at 24 h in HEPG2 (Carcinogenome)
